# CPC001 HA1E 24H-arecaidine propargyl ester tosylate-10.0

Organism: Homo sapiens
Source: Enrichr library LINCS L1000 Chem Pert
Set type: genes differentially expressed after treatment with a drug or compound
Resource: https://clue.io/

Up-regulated or higher (44):
SNX11 LAMB4 GABBR2 FSD1 PSG3 KIAA0319L IGHMBP2 NPBWR2 ARHGAP28 PMS2P5 PMP22 TMT1A ITGB1BP1 MVB12B OPRM1 SLC26A1 IGHM KRT8P12 RREB1 NCR3 YME1L1 KBTBD11 NBR1 MAP2K2 ASAP3
CTNNAL1 RPAIN PRPF18 ZNF10 CXCL2 LOC100499177 ALOX5AP LHX1 ALG12 IMPG1 MAP7 UBR7 TXNRD1 ECPAS MTMR7 RNF167 MEIS3P1 ALDH7A1 LGR4

Down-regulated or lower (49):
CREB3L1 CMPK1 CENPS ARTN DLEC1 STAMBP EHD1 HLF CCR2 PLXND1 AKR1C1 DHRS2 FEV CCDC85B ADRB3 B3GNT1 CACNG4 ABHD5 CACNG5 NR4A3 CEP72 EIF4EBP1 ADRB2 CPNE3 HDGFL3
HLTF HNRNPDL FKBP4 CD53 HMOX1 NIBAN1 BEX4 AP1M2 RALGDS NOS2 ARPP19 GUCY1B1 ALDH6A1 GLUD2 AOAH TOR1A AK2 DNASE2 CD55 ATP6V1E1 CCDC33 PTPN21 ARHGAP25 FNDC4
